Organism: Homo sapiens
Source: Harmonizome dataset GEO Signatures of Differentially Expressed Genes for Viral Infections
Set type: virus perturbation
Association: gene-virus associations by differential expression of gene following viral infection
Measurement: gene expression by microarray

Increased expression (300):
MFNG, TTC32, GGPS1, MOSMO, BNIP3, NKX2-8, CUL5, TUSC1, UCHL3, TRAPPC2, SPACA9, TRIM38, MGARP, AMZ2, RPL21, ADAMTSL4, ETV6, COMMD8, RPL15, BMI1, PCGF5, OR8D1, CORT, ACAT2, UBL3,
IFIT1, KLHL5, MICOS10, POU5F1, RPS15A, GFOD1, BECN1, C1orf53, TCAP, POLR1D, FAM209A, FGF18, LOC149351, ITGB1BP2, SRGAP2C, ZBTB38, SVIP, NDRG1, RGS5, OBSCN, AMY1C, IFNB1, SAMD9, TMA7, RAC2,
ATP5ME, MYO1F, CCDC74B, RPL18A, LAMA2, ZC3H6, SFTA1P, SLC16A6, CPLX4, SKA2, GRB10, CGGBP1, LOC646626, CCDC40, GNL1, CARD9, PHYHD1, CFAP68, GTF2IRD2, POM121, IFIT2, DHRS3, NFIB, CARINH, UBE2D3,
FERMT3, C8orf44, ZNF780B, RPS25, NCOA7, TAC3, FRZB, DDX52, ST7-AS1, RRAGC, UBD, AGER, POTEC, POMT2, CYP4V2, ERGIC1, ARL3, PDCD2, CREM, IDO1, YBEY, FGFBP2, KDELR2, PPM1K, TMEM267,
BUB3, RPLP2, MKKS, C1D, DNHD1, BACH2, YTHDF2, IGIP, MTDH, MT2A, TEKT4, RAD23B, DYNLT3, SELPLG, ICA1, ZC3HAV1, GNRHR, YPEL5, MX1, LOC100505592, OST4, LOC100506990, ZNF547, ASB9, HERC5,
FUNDC1, EIF5A2, SFSWAP, SNX31, LIMS3, MRPS28, GPR160, RER1, OSCAR, CCDC28A, TP53TG1, DCP1A, CAMK2N1, FAM216A, PTGES3, CD163L1, IFIH1, DMPK, FTH1, NUCKS1, LOC283788, RAB22A, DHFR, PRKACB, NEDD4L,
MYCBPAP, USP41P, DDX6, CREB5, UBE2F, ATF5, RAB8A, CREB3L4, KIAA0319, RCAN2, DHRS4L1, CCDC25, ZDHHC2, CMTM2, EIF2S2, NDFIP1, UBE2Q1, PRSS3, TRIM72, SCAF4, FAM174C, GOLM2, CCR3, C19orf18, FBXO36,
TM2D1, VAPA, OR52K3P, CDKL3, BLOC1S6, PPP1R3F, CLDN15, DIO2, LOC100133616, LOC100287869, ACYP2, ALPL, RAB10, GOLGA6L6, LATS2, IMMP2L, LINC01963, N4BP2L1, MOB1A, CPNE9, PPP2R5A, RNF141, CAMLG, GBP3, COPS8,
CSGALNACT1, LINC00158, TEX13B, ABT1, AURKC, LOC647323, B3GNT5, OR10H1, TMEM217, LOC100507507, TMOD4, SOX5, NMRK1, IFT52, LRTOMT, BRK1, FASTKD4, SH3BP4, TLE5, MORF4L2, AFTPH, OAS1, CSNK1G2-AS1, B3GALT5-AS1, SMYD3,
PPP1R10, POU5F1P3, ZNF862, TXNL4A, RHBDL2, RPL7A, UFM1, MYO1G, MED30, KCNJ14, LASP1NB, RSAD2, EXOSC8, CLASP1, ZBED11, CCL8, IDI2-AS1, CRIPTO, TIMM17B, BBIP1, ENY2, BEX5, C1RL, KRT10, CHP1,
ECHDC2, PIGC, CXCL10, GULP1, PSD3, BCL2A1, RBM15B, PLAAT1, POU5F1P4, NAB1, NDUFA5, UQCRB, HCLS1, GSTA4, MCFD2, CALM1, SSBP4, PRPH, GPR180, CEP70, CASP5, LOC100287852, LOC441455, KDM4D, CHTOP,
TPTE, C1QTNF2, STMN3, ANK3, SERTAD4, PARP9, IFT43, INSL5, ECI2, LOC100289045, KRT12, ERICH2, SUMO3, SNAPC5, POLR2F, MMD, CTSK, ENAH, CCDC90B, RAB4A, DNAJC8, SSPN, WNT3, LEAP2, MTPN

Decreased expression (300):
YPEL2, PSMD1, EPS8L1, ZNF141, RIF1, ANKFY1, ATG16L2, TEX10, FDXR, AP3B1, NDUFS2, COG8, CTC1, KLF3, ZBTB45, CRYBG1, PTCD3, HOXB6, LOC728743, KCNN4, ZNF26, ZGPAT, USP24, FUT4, TMEM171,
ZSCAN20, DHX16, TTC17, RPP38, KLC1, TALDO1, CCNE1, NONO, SLC25A32, MTRR, AHNAK, XPO5, DICER1, TGOLN2, LOXL2, PHOSPHO2, RBM18, DTNBP1, CYP51A1, ZFYVE1, DHX37, JUN, ALMS1, THTPA, TUBA4A,
PPP1R35, TSEN54, GOSR2, MATN1-AS1, MPI, FLII, RAB3IL1, CTTNBP2NL, DOCK5, REV3L, ROR1, NCAM1, SIDT2, CCNO, ICAM1, COQ9, PLXNB2, TMC7, CENPL, SORT1, FAM185A, DTL, AKAP8, PDGFB, IQSEC1,
LTBP2, SETD4, PRRT3, MICAL3, FN1, ZNF562, SENP5, AP4B1, PSEN2, P3H3, MFN1, SLC1A5, PCSK5, ABCB1, SLC46A1, ZNF226, ZNF300, THUMPD3, CEP164, HYOU1, TSPAN5, NOP16, CDC42BPB, STT3B, DHX35,
C8orf33, LEF1-AS1, ZFTA, SLC35B4, DIMT1, HMMR, LRRK1, NPAT, TTC12, ZNF227, DDX21, KDM5B, FAM225A, DOLK, TRIT1, MIR29B2CHG, CCNA2, DPYD, RNF19A, ALG8, ZNF564, ZNF438, ZBTB24, ELAC2, PKP1,
RANBP2, TUBB4B, HASPIN, PHRF1, PEAK1, TIGD5, ATAD2, PPT1, MFSD8, ESRP2, GLS2, TXNL1, VPS13B, MICB, NPEPPS, CDCA7, ZNF77, CAPN9, EPN3, PIGT, SYVN1, LIPT2, SRRT, CAD, CHMP7,
DLG3, CENPBD1P, POLG, ZNF354B, DOCK6, ARPC1B, BAZ2A, JUP, SPECC1L, ZNF276, ZNF10, SOCS7, CCNT2, OTUD3, DVL2, MYRIP, SPTAN1, SLC25A5, PWP2, PRMT7, DLG5, HLA-C, ARHGAP32, ZNF589, ADGRE5,
SZT2, TGFBR2, HMGCLL1, ZNF622, ABCF3, EMILIN2, DDX11, ZBTB40, ZNF165, NFE2L3, ERCC6, DUSP18, HMGCR, SEMA4F, CBFA2T2, ZNF180, HLA-G, TMEM268, AGPAT4-IT1, APPL1, LOC158863, TMEM131L, SH2B3, MSX2P1, CLMB,
PSRC1, NBAS, GRWD1, HSP90AB1, NFKBIE, COG5, ZNF14, KCNK6, TRMT61A, HAUS7, BAG1, PTGS1, RASL11B, HCFC2, PGK1, LRPAP1, LAMB1, EPM2AIP1, ADCY7, ANKS6, TEC, TTI1, ANKRD27, NOMO1, ZNF619,
RORA, ELP2, RNF32-DT, FAM217B, MSANTD4, C11orf68, SPRYD4, DNMT3A, RAD50, NHLRC2, RPTOR, USP25, DNAJA3, COPB2, VEZT, MS4A12, SURF6, FANCA, FBXW7, SPAG9, LYSMD4, SLC6A6, TLN1, NAPG, UTRN,
LARS2, SHTN1, ALG1, HLA-B, LGALS8, CBX8, WDR4, PTPN23, LOC100133920, MYBBP1A, PLOD3, CYTH3, KBTBD4, COX10, LOC100129138, GLI2, ZNF786, GUSBP1, LTA4H, TOE1, ERVK13-1, MYH7B, AAR2, CD44, RBM25,
CALHM2, ZNF142, TRIP12, RIGI, SLC25A12, KIF4A, LAMA5, EFL1, TRIM27, ZCCHC18, PRC1, PFKM, TAF5, DAPK1, L3MBTL2, MED22, TBC1D3F, HNRNPUL2, IDE, MAT2A, XPO4, RAB3GAP2, ZNF18, FZD2, RTL10

Set: A-Vietnam-1203_CIP048_RG3-2004(H5N1)mutPB2-627E_7Hour_None_GSE43203
Study: GSE43203
Link: http://www.ncbi.nlm.nih.gov/geo/query/acc.cgi?acc=GSE43203
